# CPD001 MCF7 6H-troleandomycin-10.0

Organism: Homo sapiens
Source: Enrichr library LINCS L1000 Chem Pert
Set type: genes differentially expressed after treatment with a drug or compound
Resource: https://clue.io/

Up-regulated or higher (23):
- AFF1 (ALF transcription elongation factor 1)
- AGA (aspartylglucosaminidase)
- AKR1C1 (aldo-keto reductase family 1 member C1)
- AP1M2 (adaptor related protein complex 1 subunit mu 2)
- ARHGAP25 (Rho GTPase activating protein 25)
- ARL2BP (ARF like GTPase 2 binding protein)
- ASMT (acetylserotonin O-methyltransferase)
- ATXN2L (ataxin 2 like)
- BAHD1 (bromo adjacent homology domain containing 1)
- CASP10 (caspase 10)
- CD3G (CD3 gamma subunit of T-cell receptor complex)
- CHRNG (cholinergic receptor nicotinic gamma subunit)
- CRY2 (cryptochrome circadian regulator 2)
- FBXW10B (F-box and WD repeat domain containing 10B)
- GABRA4 (gamma-aminobutyric acid type A receptor subunit alpha4)
- GATA3 (GATA binding protein 3)
- GINS3 (GINS complex subunit 3)
- HLTF (helicase like transcription factor)
- HSD17B12 (hydroxysteroid 17-beta dehydrogenase 12)
- LYRM1 (LYR motif containing 1)
- NRG1 (neuregulin 1)
- SERPINE1 (serpin family E member 1)
- XPO7 (exportin 7)

Down-regulated or lower (24):
GNG5, TM4SF1, XBP1, COPS7B, CREBBP, L1CAM, OPRM1, NR0B2, SIRT3, ITGB3, CUL9, ZFAND5, ULBP1, MLNR, MBNL1, EPHB2, NR2F6, ZC3H7B, MMP2, LSM14A, AKAP13, APRT, OR10J1, MARS1
